Gene list: Fibrous Morphogenesis Digit Tip GSE131078 1
Species: Mus musculus
Database: Enrichr library RNAseq Automatic GEO Signatures Mouse
Study: GSE131078
Set type: genes differentially expressed between conditions of a GEO RNA-seq study

Up-regulated or higher (250):
Pou3f1, Sox21, Ptpru, Mgst2, Arhgap10, Matn4, Il6ra, Krt12, Mppe1, Mfge8, Capn10, Zfpm1, Nt5e, Cttnbp2, Slamf7, Cd36, Cd72, Adgrg3, Dclk3, Acap1, Grip1, Cyp27a1, Lrrk1, Atp10d, Thbs4,
Pamr1, Hepacam2, Zfp532, Medag, Mocs2, Flcn, Tenm3, Lyz1, Smyd3, Gpr141, Lyve1, Irak3, Chdh, H2-Aa, Prox1, Strbp, 6430548M08Rik, Ackr2, Nfkb1, Sec14l2, AI413582, Oas1f, Tppp3, Slc16a13, Elac1,
Fxyd6, Slc16a12, Apoc1, Tbc1d10c, Pdcd2l, Parp8, Slc23a4, Osr2, Sdk1, Tnfsf13, Slc24a2, Fbxo32, Naaa, Dennd2d, Igsf9, Tnik, Cybb, Rnase1, Ints6l, H2-T22, AI464131, Rdh1, Unc13b, Zmynd15, Otud7a,
Igfbp2, Tmprss11f, Slc49a3, H2-Ab1, Gprin2, Trank1, H2-Eb1, Cxcl16, Klrb1b, Tprg1, Capsl, Nbl1, Srrm4, Skint1, Cbx2, Meis2, Rdh12, Dpep2, Card14, Nhsl1, Il15ra, Tnk1, Foxn3, Acp7, Slc34a2,
Rab11fip3, Zfp119b, Ppp3ca, Mgst1, Creg1, Mroh6, Kctd18, Phgdh, Baiap2, Tepsin, Gucy2g, Rgn, Mcc, Gpam, Zfp952, Slc9a9, Fchsd1, Bmpr1b, Slc16a14, Lmo1, Prodh, Ldb1, Gramd4, Npr3, Krt2,
C1qtnf2, Cilp, Tfap2e, Slc5a9, Slc16a11, Grap, Flrt2, Cd74, Fzd8, Dnajc24, Ccdc9b, Podn, Aox4, Slc46a3, Spn, Gm5127, Trpv6, Skint3, Ptpro, Zfp169, Atp12a, Padi1, Irx1, Atl1, Mmrn1,
Gsta2, Igfbp6, Acox3, Stfa3, Ddit3, Flt4, Lrig3, Zfp212, BC026585, Prxl2a, Plxdc2, Aadacl2fm1, Slco3a1, Apol7b, Pmaip1, Cert1, Izumo4, Acer3, Rgs9bp, Serpina3h, C1qtnf9, Rassf9, Ptk2b, Sox11, Htra1,
Twist2, Mmp11, Moxd1, Ivl, Synj2, Smoc1, Ralgapa2, Relch, Limd1, Grb7, Cntn2, Ptgs1, Rgs20, Tsen2, Hacl2, Itih5, Lmbr1, Ephb6, BC024139, Pdp1, Fam217b, Slc22a4, Gem, Sulf2, Adamts16,
Apoe, Trmt10b, Tjp3, Vat1, Gfod2, Dpysl5, Rab11fip2, Map4k5, Ggct, Tti1, Irx4, Ccbe1, Col14a1, Pex26, C1qtnf3, BC100530, Clca2, Kcnq4, Itgbl1, Depdc7, Cpxm2, AC152063.15, Mill1, Snx9, Rabep2,
Mrgbp, Sphk1, Fkbp5, Gsn, Ankzf1, Lgals12, Gata3, Ano1, H2-DMb2, Cecr2, Fzd10, 1700025G04Rik, Ahnak2, Il7r, Fcgr3, Ccl22, Lrig1, Tenm4, Rnase4, Fance, Irx5, Xpc, Pla2g4e, Trim72, Usp3

Down-regulated or lower (250):
Lemd1, Smad6, Gpc3, Uso1, Bmp8a, Fads3, Krt90, Dlx4, Itga3, Gm266, S100a1, Aplp1, Gdpd5, Tspan7, Pak1, Alx4, Krt32, Ascl4, Tspan12, Pdlim7, Entpd3, Bmp2, Casq2, Raph1, Ap2b1,
Agpat1, Taf9b, Gprc5d, Nudt22, Pde5a, Dock3, Id1, Bambi, Cxcl14, Dclk2, Mapre3, Slc20a2, Kif26a, BC023829, Aco2, Susd5, Efhd1, Golga7b, Tubb1, Creg2, Cybrd1, Bend7, Trpm3, Cers6, Stbd1,
Krtap9-20, Slco4a1, Samd5, Inhbb, Hsp90aa1, Znhit1, Msi1, Map4k4, Fam167a, Slc23a2, Cox4i2, Shisa8, Fgf10, Gm5886, Tcf7, Foxj1, Dennd2b, En1, Adam9, Smad7, Sesn3, Krt42, Tbx18, E2f5, Trpm2,
Mtmr10, Vwa7, Mdfi, Pea15a, F5, Ccer2, Extl3, Arhgap28, Msx2, Il12rb2, Lef1, Lingo3, Clstn2, Fads2, Hey1, Tmem117, Mypn, Stk32c, Gm16867, Tuba1a, Pappa2, B4galnt3, Cbr2, Ttc12, Spry2,
Igfbp5, Ctnna2, Epb41l1, Mal, Pcdhb11, Map4, Eaf1, Fbxw10, Scube3, Kcnd3, Fstl4, Cx3cl1, Ckb, Rin1, B3gat3, Grin3a, Tmem151a, Tbcel, Etv5, Nrcam, Mcub, Myo19, Myo10, Tbkbp1, Mybl2,
Nckap5l, Ces2e, S100a6, Spsb4, Ccdc68, Atp11a, Me2, App, Dok4, Fras1, Kcnk2, Atp13a2, Cpn1, Aak1, Mapk8ip1, Bcam, Ostn, Pitpnm3, Lrrtm1, Crtac1, Gtf2e2, Cyria, 2200002D01Rik, Xpnpep1, Cux1,
Tmem178, Gldn, Gss, Artn, Epb41l4a, Tubb6, Pax9, Abat, Gsta4, Itga6, Itgb8, Alg2, Krtap9-22, Krt33a, Shisa2, Slc25a37, Syt13, Papss2, Arl4c, Nelfcd, Lrrn2, Lrrc3, Slco5a1, Ctbp2, Pla1a,
Rnf180, Chac1, Sp8, Trim40, Dlx2, Ptpn9, Fbxo7, Tmc4, Amot, Col17a1, Ak4, Wfdc18, Rassf1, Reep1, Adgra1, Slc26a7, Hunk, Slc7a1, Cacng1, Ripor2, Gpx2, Cemip2, Cd82, Cacng4, Hif1a,
Bfsp1, Cryl1, Hoxb9, Slc38a4, Elmo2, Fam131a, Src, Mdfic2, Nqo1, Patj, Col9a3, Olfm1, Gpr68, Tcfl5, Ifitm1, Lfng, Agpat2, Frmd3, C77370, Chn2, Pirt, Cyp26b1, Klra4, Inpp4a, Zic2,
Pcyt1b, Nav2, Mtcl1, Pgbd5, AI661453, Ston2, Kif13a, Gm13597, 2810025M15Rik, Lrrc66, Itgb4, Mpped2, Zmpste24, Ssc4d, Dcun1d4, Vldlr, Fscn2, Zfp704, Unc5b, Marveld3, Dync1i1, Cacna1b, Cda, Krtap9-1, Dynll2
